Gene list: CPC006 AGS 6H-BRD-K43620258-80.0
Species: Homo sapiens
Database: Enrichr library LINCS L1000 Chem Pert
Set type: genes differentially expressed after treatment with a drug or compound
Resource: https://clue.io/

Up-regulated or higher (94):
ABCC3, ACD, ACVR2B, ADGRE5, ADH5, AK2, ALDH1L1, AMDHD2, APEH, APOBEC3G, APOF, ARIH1, ASMT, ASRGL1, AURKB, AVP, BBX, BCL6, BGN, BMP10, BNC2, C1orf35, C2CD5, C5, CA14,
CAPN10, CBLL1, CCL25, CD164, CDC14B, CDHR1, CEP76, CETN1, CFAP410, CHRNA9, CLDN15, CLN5, CNOT6, COQ8A, CPD, CYP51A1, DMWD, DPF2, DSC3, EDA2R, EPOR, EPS8, ERLIN1, ESR1, GATA3,
GRM4, GRM5, GRN, HCFC2, HNF4G, HTR3A, ITGB3, JUN, KCNQ2, KIF5C, NPBWR2, NPEPL1, NR2F6, NRP1, OXA1L, PAX4, PAX8, PKLR, PLCE1, PMP22, PMPCA, PNLIPRP2, PRAMEF11, PTK2B, RARB,
REEP4, REG1CP, RPA1, RPL18, RREB1, RRP8, SEC22B, SIRT3, SLC19A4P, SLC27A3, SMYD3, SOX11, ST3GAL6, STAMBP, TJP1, VAPB, VAV3, WSB2, ZNHIT2

Down-regulated or lower (65):
ABHD2, ACSL5, AGTR2, ALDH3B1, ANK1, ANK2, AP1M2, BDH2, BMAL1, BMP2K, BMP7, BRD4, C6orf62, CADM4, CCL5, CCNB1, CCND3, CD44, CLASP2, COL2A1, COL8A1, COPZ1, CTAGE11P, DEPDC5, DMAC2,
DNAJC1, DPY19L2P2, DYRK1B, EED, EGFR, EHMT1, EML3, ETF1, FTSJ1, GAPDH, GZMK, H4C4, HCG4B, HNRNPH2, HSPA8, HUNK, ID3, ID4, IFT74, IVD, KCNMA1, KIF22, LHX1, LPGAT1, MTCL1,
NHLRC2, NRG1, PBX1, PLPP1, PMEPA1, PPWD1, SEC63, SH3BP5, TGM1, TOX4, UBE3C, XPO7, ZNF10, ZNF821, ZNF862
